Gene list: CPC012 NEU 24H-geldanamycin-10.0
Species: Homo sapiens
Database: Enrichr library LINCS L1000 Chem Pert
Set type: genes differentially expressed after treatment with a drug or compound
Resource: https://clue.io/

Up-regulated or higher (63):
- ARHGAP28 (Rho GTPase activating protein 28)
- EML3 (EMAP like 3)
- NFIB (nuclear factor I B)
- FKBP1A (FKBP prolyl isomerase 1A)
- SNHG20 (small nucleolar RNA host gene 20)
- GINS3 (GINS complex subunit 3)
- NBR1 (NBR1 autophagy cargo receptor)
- MEIS3P1 (Meis homeobox 3 pseudogene 1)
- DPF2 (double PHD fingers 2)
- MT1G (metallothionein 1G)
- TBC1D1 (TBC1 domain family member 1)
- ESD (esterase D)
- ITGB5 (integrin subunit beta 5)
- CACNB2 (calcium voltage-gated channel auxiliary subunit beta 2)
- CDK10 (cyclin dependent kinase 10)
- CD4 (CD4 molecule)
- GOLGA1 (golgin A1)
- APOA1 (apolipoprotein A1)
- FMR1 (fragile X messenger ribonucleoprotein 1)
- NCR3 (natural cytotoxicity triggering receptor 3)
- HEMK1 (HemK methyltransferase 1, mitochondrial release factors N(5)-glutamine)
- ADRA1A (adrenoceptor alpha 1A)
- ITGA2B (integrin subunit alpha 2b)
- PPIL2 (peptidylprolyl isomerase like 2)
- DLEC1 (DLEC1 cilia and flagella associated protein)
- ERG28 (ergosterol biosynthesis 28 homolog)
- AAGAB (alpha and gamma adaptin binding protein)
- BAHCC1 (BAH domain and coiled-coil containing 1)
- INHBE (inhibin subunit beta E)
- KLF9 (KLF transcription factor 9)
- C1QB (complement C1q B chain)
- WWC2 (WW and C2 domain containing 2)
- CPNE6 (copine 6)
- ATP6V0E1 (ATPase H+ transporting V0 subunit e1)
- BZW1 (basic leucine zipper and W2 domains 1)
- CTF1 (cardiotrophin 1)
- ECEL1 (endothelin converting enzyme like 1)
- RETSAT (retinol saturase)
- HUS1 (HUS1 checkpoint clamp component)
- TCP10L3 (t-complex 10 like 3 (pseudogene))
- ARSD (arylsulfatase D)
- CCR1 (C-C motif chemokine receptor 1)
- MTMR7 (myotubularin related protein 7)
- ANKRD12 (ankyrin repeat domain 12)
- NCAPD3 (non-SMC condensin II complex subunit D3)
- CTRB2 (chymotrypsinogen B2)
- CYP1A2 (cytochrome P450 family 1 subfamily A member 2)
- IL15 (interleukin 15)
- AOC2 (amine oxidase copper containing 2)
- CENPC (centromere protein C)
- IL16 (interleukin 16)
- MTF2 (metal response element binding transcription factor 2)
- DEPTOR (DEP domain containing MTOR interacting protein)
- PDE4DIP (phosphodiesterase 4D interacting protein)
- MAP2K2 (mitogen-activated protein kinase kinase 2)
- HHEX (hematopoietically expressed homeobox)
- CLCNKB (chloride voltage-gated channel Kb)
- AGR2 (anterior gradient 2, protein disulphide isomerase family member)
- FAM234B (family with sequence similarity 234 member B)
- DLGAP2 (DLG associated protein 2)
- APC (APC regulator of Wnt signaling pathway)
- IL22RA1 (interleukin 22 receptor subunit alpha 1)
- TRPM3 (transient receptor potential cation channel subfamily M member 3)

Down-regulated or lower (115):
ACYP2 ADCY2 ADGRE5 ADI1 ALDH4A1 AP1S1 AP1S2 AP3S2 APLNR APOBEC3G ARPP19 ASGR2 ATG12 ATG13 ATP2A3 ATP6V1C1 AUP1 BCAP29 BHLHE40 BPHL C6orf62 CA6 CADM4 CALCRL CALM1
CALML5 CALR CALY CAMK2B CASP1 CCDC170 CCNT2 CD7 CDC14B CDC25A CDHR1 CEACAM5 CENPN CNOT4 CNOT6 CNPY2 COL1A1 CREB1 CRIPT CUL9 CYB561D2 CYP1A1 DEPDC5 DKK3 DPT
DYRK1B EAF2 ECPAS EEA1 EEF1D EFCAB11 EFHD1 EGFR EIF1AX ELAC2 ELK1 EMC9 EPAS1 EPX FEN1 FLOT1 GAPDH GDPD5 GFPT1 GPR135 H2AC11 HDGFL3 HERC6 HNRNPL ID3
IDH2 IKBKE ILK ITGB3BP KCNAB1 KHK KIAA0319L KIF20B KXD1 LINC00588 LOXL3 MCM3 MTFR1 NHLRC2 NPR2 NR3C1 NR3C2 NRIP2 NRIP3 ODAD2 PID1 PPIC PPID PPP1R17 PRKACA
QTMAN RAB27A RAI14 RFC2 RITA1 SCAND1 SENP6 SINHCAF SRC SUV39H1 TPD52L2 UTP25 XPNPEP1 ZMYM2 ZNF768
